Gene set: 6hr carbon tetrachloride
Species: Rattus norvegicus
Database: Enrichr library TG GATES 2020
Set type: genes differentially expressed in rat or human cells and tissues after a compound
Resource: https://toxico.nibiohn.go.jp/english/

Genes (189):
Ablim3, Acp3, Acsl3, Adamts7, Adrm1, Apbb2, Arfgap3, Arhgap26, Arhgef19, Asns, Atf6, Atg10, B4galt6, Cacybp, Carhsp1, Cav2, Ccdc86, Cdc50b, Cdh11, Cemip, Chordc1, Cks1b, Coq5, Coq8a, Creb3,
Crebl2, Creld2, Csad, Cyfip2, Cyp4v3, Cyp7a1, Ddb2, Ddit3, Ddx21, Dnaaf9, Dnajb9, Dnajc2, Dusp14, Dusp5, Eef1akmt2, Eif1a, Enpp1, Epb41l3, Esrrg, Fgf1, Fgf21, Galnt1, Ghitm, Gmppb, Gramd4,
Grk6, Gstt1, Gstt3, Gtf2h1, Hars1, Hmgcs1, Homer1, Hspa13, Hspb8, Hsph1, Hyou1, Iars1, Idi1, Il7, Ildr2, Junb, Kank2, Kat2b, Klf10, Lin7a, Lmo4, LOC102547700, LOC102550246, LOC102550824, LOC102552625,
LOC102554026, Lrrc59, Lysmd2, Lyst, Mafg, Manf, Mbnl2, Mbtd1, Mdm2, Mgat2, Mrpl49, Mrps2, Msmo1, Mtap, Mthfr, NAIP3, Nampt, Nars1, Ncdn, Ndufaf4, Nfkbia, Nfkbiz, Nif3l1, Nim1k, Noc2l,
Nox4, Nploc4, Nr3c1, Nrep, Nt5e, Nup93, Olr59, Osbp, Osgin2, P2rx7, P4ha1, Paip1, Pde4dip, Pdk4, Pfdn2, Pggt1b, Phgdh, Pik3r1, Pip4p2, Plaa, Pld1, Pno1, Ppp1r3b, Preb, Prps1,
Psmc2, Psmc5, Psmc6, Psmd1, Psmd12, Psmd14, Psme4, Ptpn21, Ptpn4, R3hdm2, Rad17, Rasgef1b, Rint1, Rnf170, Rrp12, S1pr1, Scfd1, Scn1b, Sec22b, Sec23b, Sec24d, Selenos, Sgk1, Sh3gl3, Shf,
Slc10a2, Slc16a6, Slc1a2, Slc22a30, Slc35b1, Slc3a2, Slc4a1, Slco1a4, Smad7, Snrpa, Sorl1, Spon2, Srxn1, Stip1, Synj2, Tasp1, Tbc1d14, Tbc1d15, Tfap4, Thoc5, Tmem62, Trabd, Traf6, Trim24, Uba5,
Ube4b, Ubxn2a, Ufd1, Ufl1, Urb1, Usp14, Utp20, Veph1, Vldlr, Vnn1, Whamm, Xpot, Yars1, Zfand2a
